# PE-39-HL72_0.1uM

Organism: Homo sapiens
Source: Harmonizome dataset NIBR DRUG-seq U2OS MoA Box Gene Expression Profiles
Set type: drug perturbation
Association: gene-drug perturbation associations by differential expression of gene following drug perturbation
Measurement: gene expression by RNA-seq

Dose=0.1uM, 8-(1-Naphthalenylmethyl)-4-oxo-1-phenyl-1,3,8-triazaspiro[4.5]decane-3-acetic acid Methyl Ester, OPRL1 (Nociceptin Receptor) agonist targeting OPRL1 (Novartis, 9803475)

Increased expression (6):
- GAPDH (glyceraldehyde-3-phosphate dehydrogenase)
- NCAPD2 (non-SMC condensin I complex subunit D2)
- STOML2 (stomatin like 2)
- RNF181 (ring finger protein 181)
- TRPV3 (transient receptor potential cation channel subfamily V member 3)
- RHOG (ras homolog family member G)

Decreased expression (3):
- SPINDOC (spindlin interactor and repressor of chromatin binding)
- DHRS2 (dehydrogenase/reductase 2)
- DPP9 (dipeptidyl peptidase 9)

Link: https://pubchem.ncbi.nlm.nih.gov/compound/9803475
